GSK-2801
Homo sapiens, Enrichr library LINCS L1000 Chem Pert Consensus Sigs

Set type: genes differentially expressed after treatment with a drug or compound
Resource: https://maayanlab.cloud/sigcom-lincs/#/Download

Up-regulated or higher (246):
A2M, ABCG1, ABHD17B, ADIRF, ANKRD11, AP1S1, ATP1A2, ATP1B3, ATP5PB, AURKB, AUTS2, BAG1, BMP2, BRINP2, CA2, CA4, CACNA1D, CALML3, CASP2, CCDC86, CCL22, CD9, CDH16, CEACAM1, CENPE,
CGA, CHGB, CHI3L2, CIAPIN1, CIDEA, CLNS1A, CLTB, COG5, COL6A1, COL6A2, COL9A3, COLEC12, COQ8A, COQ9, CRYBG1, CSNK2A1, CX3CR1, CXCL14, DAB2, DCSTAMP, DCT, DDX21, DHDDS, DHRS11, DLD,
DNAJA3, DNM1L, DSC2, DSG1, DSP, E2F2, ECHDC3, EEF1A2, FAM107A, FAM110B, FHL1, FIS1, FLRT3, FMO1, FOXC1, GAL, GOLM1, GPC3, GPM6B, GRIA2, GULP1, HAL, HEY1, HHEX, HILPDA,
HK2, HMG20B, HMOX2, HOPX, HSD17B2, HSPA1A, HSPB3, HYAL1, ID1, ID3, IDH3B, IGSF3, IL17RB, IL1RN, IL32, IMPA2, INA, INSM1, IRF8, ITGA6, ITIH5, ITPKB, IVL, JAG1, KCNQ2,
KDM5D, KLF5, KLHDC8A, KRT1, KRT14, KRT16, KRT17, KRT6A, KRT6B, LAMB1, LAPTM5, LARP4B, LPL, LRRC17, LSP1, LTB, LTBP1, LYPD3, MAEA, MAF, MAGEA3, MAMLD1, MAOB, MAP2K4, MCL1,
MFSD12, MGLL, MRTO4, MT1E, MT1H, MT1M, MT1X, MTCL1, MTF2, MYBPC1, NAA15, NAV2, NDP, NEBL, NEFH, NEFM, NFATC3, NFIB, NOP16, NOP2, NPTX1, NREP, NSFL1C, NUSAP1, OLFM1,
ORM1, PCK1, PCLAF, PCLO, PCNA, PCSK1, PDE4B, PDHA1, PERP, PGBD5, PHB2, PHLDA2, PI3, PLTP, PMP22, PPARG, PPIF, PPL, PPP1R13B, PRKAR2B, PUS7, PWP2, RAB11FIP1, RBM34, RBP4,
RET, RFTN1, RGS5, RIN2, RND3, RPS4Y1, RRP12, RTN2, S100A7, SCD5, SCG2, SCGN, SDC2, SDC4, SELENOP, SEMA6A, SETBP1, SFRP1, SH3BGRL3, SHB, SHOX2, SLC16A6, SLC26A2, SLC26A3, SLC4A1,
SLC6A8, SLCO4A1, SLN, SMAD1, SNAP25, SNRPB, SNX5, SNX7, SOSTDC1, SOWAHC, SOX9, SPINK5, SPRR1A, SPRR1B, SPRR2B, SPRR3, STAT3, STMN2, SV2B, TACC2, TACSTD2, TBX2, TCF4, TENT5A, TERF2,
TGFBR3, TM4SF1, TMEM45A, TNNI2, TPM3, TRIP6, TRPS1, TUBB4B, TUBGCP4, TYRP1, UQCRC2, UVRAG, VSNL1, WASHC4, XPO7, ZBTB16, ZEB1, ZIC1, ZNF207, ZNF423, ZNF43

Down-regulated or lower (243):
ABHD4 ACSL5 ACTA2 ADA2 ADD3 ADGRG2 AEBP1 AGR2 ALCAM ALDH1A1 ALDH3A1 AMIGO2 ANXA1 ANXA4 APOC1 AQP9 ARHGEF2 ARL4A ASNS ATF4 BBIP1 BCAT1 BCHE BIK BST2
C1S CASP10 CCN1 CD14 CD163 CD1D CD38 CD48 CDH2 CDK5RAP3 CDKN1A CEACAM6 CEBPB CFB CHAC1 CHN2 CLDN4 CLGN CNN1 CNPY2 CNPY3 COCH COL10A1 COMP CP
CPVL CST1 CST3 CTH CTSH CXCL1 CXCL10 CXCL3 CXCL9 CYP4F11 CYP51A1 DDIT3 DDIT4 DEPTOR DKK1 DNAJC12 DNASE2 DPEP1 DPYD DPYSL2 DUSP10 EFEMP1 ELF3 EMP3 EPHB2
EPYC ERBIN EVI2A FADS1 FCER1G FCGR2A FCGR2B FCGR2C FCGRT FCN1 FMO5 FTH1 FZD6 GALC GALNT3 GAS1 GATA6 GCH1 GGH GIMAP6 GNG10 GPX2 GREM1 GYG2 GZMA
GZMK HDAC9 HMGCS1 HOXC6 HS2ST1 HSD11B1 HSD17B6 IFI27 IFI6 IFITM1 IL15 INHBA INSIG1 IRS2 ISG15 ITGA4 ITM2A ITPR3 KDSR KLF2 KRT7 KRT8 KYNU LAPTM4B LBH
LCK LCN2 LIPG LRP4 LSM5 LTBP2 LY96 LYZ MCFD2 MICB MMP10 MMP7 MOAP1 MSMO1 MSRB2 MXRA5 MXRA7 NEU1 NLGN4X NPC2 NR3C1 NUPR1 OAS3 OLFML3 OXTR
P4HA1 PAN2 PCDH9 PCK2 PCTP PDE4DIP PENK PHGDH PID1 PIR PKIG PLAAT3 PLAAT4 PLAC8 PLAT PLEKHB1 PPM1H PRKCB PROM1 PSAT1 PSPH PTGIS PTGS2 PUF60 PYCR1
R3HDM2 RAB5B RAMP1 RAPGEF5 RARRES1 RBP1 RCN1 RFK RGS16 RNF43 RTN3 S100A12 SC5D SCD SELL SERPINF1 SFRP4 SHMT2 SKAP2 SLC19A2 SLC1A1 SLC1A4 SLC1A5 SLC38A6 SLC39A4
SLC39A8 SLC3A2 SLC7A11 SLC7A5 SLC7A7 SLCO1B3 SORD SORL1 SPART SQLE SRC ST3GAL5 ST3GAL6 ST6GALNAC2 STEAP1 SULF1 SULT1A1 SYNE1 TAGLN TGFBI THBS1 THBS2 THBS3 TIMM17B TMEM14A
TNFAIP3 TNFAIP8 TNFSF10 TRAPPC3 TRIB2 TRIB3 TSC22D3 VCAN VEGFA VPS13C WASF1 WASHC3 WFDC2 WT1 XPOT ZBTB10 ZDHHC11 ZDHHC4
